BRD-K18370413
Homo sapiens, Harmonizome dataset LINCS L1000 CMAP Chemical Perturbation Consensus Signatures

Set type: small molecule perturbation
Association: gene-small molecule associations by differential expression of gene following small molecule perturbation
Measurement: gene expression by L1000 assay

Increased expression (3):
STAP2 CREB1 MCOLN1

Decreased expression (3):
- LSM5 (LSM5 homolog, U6 small nuclear RNA and mRNA degradation associated)
- SNAP25 (synaptosome associated protein 25)
- PSIP1 (PC4 and SRSF1 interacting protein 1)
